Gene set: GSE114883 0 V 2 ROMIDEPSIN HUMAN
Species: Homo sapiens
Database: Enrichr library RummaGEO DrugPerturbations 2025
Study: GSE114883
Set type: genes differentially expressed after treatment with a drug or compound
Resource: https://rummageo.com/

Up-regulated or higher (884):
AAMDC, ABCB1, ABCD1, ABCG1, ABCG4, ABHD8, ABI2, ABLIM2, ACAA1, ACAP3, ACHE, ACO1, ACOXL, ACRBP, ACSL1, ACTN4, ADA, ADAM15, ADAM9, ADAMTS17, ADCY9, ADGRB2, ADGRL1, ADM, ADM5,
ADRA2B, AFDN, AGPAT1, AGRN, AHNAK2, AJM1, AJUBA, AK7, ALDH4A1, ALDOC, ALOXE3, ALS2, AMOT, ANGPTL1, ANKRD13B, ANKRD27, ANKRD33B, ANKRD34A, ANKRD42, ANKRD50, ANKRD9, ANO10, APLP1, APOBEC4, ARHGAP23,
ARHGAP33, ARHGAP35, ARHGAP39, ARHGAP9, ARID3A, ARID3C, ARID4A, ARL3, ARL6IP6, ARMC9, ASAP3, ASMTL, ATAT1, ATG2A, ATG4B, ATOSB, ATP1B1, ATP6V0A1, ATP6V0D1, ATP7B, B3GALNT2, B4GALNT1, B4GALT5, BAD, BAIAP3,
BARD1, BATF3, BCKDK, BCL2L11, BCL6, BMF, BMPR2, BORCS6, BPHL, BRD3OS, C17orf107, C1orf198, C20orf96, C2CD2L, C4orf33, CACFD1, CACNB3, CADM4, CALY, CAMK2N2, CAMSAP3, CAPN12, CAPN5, CARD19, CASKIN2,
CAST, CASTOR1, CASTOR2, CASZ1, CAVIN1, CBARP, CBX6, CCDC110, CCDC166, CCDC171, CCDC183, CCDC184, CCDC28B, CCDC74A, CCDC85C, CCDC87, CCDC88A, CCND1, CCNE1, CCNE2, CCNF, CCNG2, CCP110, CD74, CD81,
CDC42EP4, CDH24, CDHR2, CDK2, CDKL5, CDKN1C, CDON, CDR2L, CEBPA, CELSR2, CEP131, CERCAM, CFAP119, CFAP43, CFAP45, CGB7, CGN, CHCHD10, CHKA, CHPF, CHRNE, CHST2, CILP2, CKAP2, CKB,
CLBA1, CLDN12, CLEC16A, CLIP2, CLMN, CLSTN3, CLTCL1, CMC2, CMTM4, CNNM4, CNOT12, COL1A1, COL6A1, CORO1C, CORO6, CPEB3, CPEB4, CPSF4, CPT1C, CPTP, CRACR2B, CRAMP1, CREB3L4, CSNK1E, CSPP1,
CTIF, CTNNA1, CTNNAL1, CTTNBP2NL, CTXND1, CUEDC1, CXADR, CXCL16, CYB5R1, CYFIP2, CYP2R1, CYP39A1, CYP46A1, CYRIA, CYSTM1, DACT3, DCDC1, DCLRE1B, DCUN1D3, DDAH2, DENND2C, DENND3, DGCR6L, DHCR7, DIXDC1,
DLL1, DNAAF9, DNAJB5, DND1, DNHD1, DNM1, DNM3, DOCK4, DOK4, DONSON, DPF3, DPM2, DPYSL2, DRC10, DSEL, DTX4, DUSP10, DUSP8, DYNC2I2, DYNLL2, DYRK3, DZANK1, EEF1A2, EEIG2, EFNA1,
EFNA3, EFNA4, EFNB1, EFNB2, EGR2, EHD4, ELMO2, EMC9, EML6, ENAH, ENKD1, ENPP2, ENPP5, EPAS1, EPB41L2, EPG5, EPOP, EPS8L1, ETHE1, ETV2, EVI5L, EXOC3L1, EXTL1, EXTL2, EZH2,
F11R, FAH, FAM111B, FAM131A, FAM131B, FAM161A, FAM234A, FAM89B, FANCA, FARP2, FBXO31, FBXO36, FBXO48, FGD6, FGF11, FGFR4, FGFRL1, FHOD1, FKBP14, FKBP7, FNBP1L, FNDC11, FOXD1, FOXD2, FRMD6,
FUOM, FUT5, FXYD7, FZD5, FZD7, GABBR1, GALE, GALNT10, GAMT, GAPDH, GARNL3, GCHFR, GCNT1, GCSH, GDF11, GET1, GFOD1, GFPT2, GGA2, GGH, GIPC1, GIPR, GJA1, GLB1L2, GLRX,
GM2A, GMNN, GNA11, GNB4, GOLGA6L9, GPC1, GPC2, GPC5, GPR153, GPR35, GPRC5B, GPRIN1, GPSM2, GRHL1, GRID2IP, GRINA, GRK4, GRN, GSDMB, GVQW3, H1-0, H1-5, H2AC11, H2AC14, H2BC14,
H2BC15, H2BC26, H2BC9, H3C7, HAL, HCAR3, HCFC1R1, HCN3, HDAC3, HDGFL2, HDIP1, HERC5, HES6, HES7, HEY2, HID1, HILPDA, HIP1, HIRA, HLA-DMA, HLA-DMB, HMG20B, HMGA1, HMGN5, HOOK2,
HOOK3, HPX, HS6ST1, HSD11B1L, HSF4, HSPA12B, HYAL2, HYCC2, ICAM4, ICAM5, IDH1, IFFO1, IFI27, IFI27L1, IFI30, IFT140, IFT22, IFT43, IFT81, IGBP1C, IGF2R, IMPA2, INAFM2, ING3, INKA1,
INPP5K, INSRR, IQUB, IRGQ, ITIH3, ITIH4, ITPKA, ITPRIPL1, ITSN1, IZUMO4, JADE3, JAG2, JAKMIP3, JARID2, JUP, KANK2, KAZALD1, KCNC3, KCND1, KCNH8, KCNIP2, KCNJ11, KCNT1, KCTD21, KDM1B,
KDM5B, KHK, KIAA0513, KIAA0930, KIAA1958, KIF20B, KIF24, KIF3A, KIF5A, KIF5C, KIFC2, KLC3, KLF1, KLF10, KLF15, KLHL25, KPNA2, KREMEN2, KRT77, KSR1, L1CAM, L2HGDH, L3MBTL1, LCA5L, LENEP,
LETM2, LGALS1, LGMN, LIMK1, LLGL1, LMLN, LMTK3, LOC102724023, LPCAT3, LPIN1, LRP8, LRRC28, LRRC3, LRRC42, LRTM3, LUZP1, LYPD6B, LYRM7, LYST, LZTS1, LZTS3, MAML3, MAMLD1, MAOA, MAP3K21,
MAP3K8, MAP3K9, MAP4, MAPKAPK2, MAPRE2, MAPRE3, MAST3, MATCAP1, MBOAT2, MBOAT7, MCAM, MCOLN1, MEGF8, MEGF9, MEIS3, METRN, METRNL, MEX3A, MEX3B, MEX3D, MICALL2, MISP3, MKNK2, MMD, MMP15,
MNMIP1, MOB3B, MPP2, MPV17L2, MPZL1, MSH5, MSRB1, MT2A, MTCL1, MTHFR, MUSK, MXD1, MYL6B, MYO1A, MYO1E, MYORG, NAA40, NAB2, NABP1, NACC1, NAGS, NAPSA, NATD1, NAV2, NBEAL1,
NBPF10, NCAPD2, NCAPD3, NDRG4, NECTIN1, NECTIN2, NEDD4L, NEK1, NEO1, NETO2, NFIA, NFIL3, NFKB2, NFKBIE, NGFR, NIBAN2, NINJ1, NLGN2, NLN, NME7, NOD2, NOS1AP, NPHP4, NR6A1, NRGN,
NRIP3, NRM, NRSN2, NRTN, NSD2, NT5M, NTAQ1, NTF4, NTNG2, NUMBL, NUSAP1, NXN, OAS1, OAZ3, OSBPL6, OTUD7B, PAFAH1B3, PALLD, PAQR4, PBX1, PCDH1, PCSK4, PDLIM7, PDZD4, PDZD7,
PEAK1, PEG10, PELI3, PFKFB4, PFKM, PGAP1, PGBD1, PHF13, PHKG2, PHLPP1, PHLPP2, PI4K2A, PIGQ, PIK3R2, PIK3R3, PIKFYVE, PILRA, PIP5KL1, PITPNA, PITPNM1, PKIG, PKMYT1, PKP2, PLA2G15, PLCB3,
PLEKHA5, PLEKHA8, PLEKHG2, PLEKHH3, PLEKHO2, PLXNA1, PLXNA2, PLXNA3, PLXNB3, PMEPA1, PNMA2, POGLUT2, POU2F1, POU4F1, PPARA, PPFIA3, PPFIA4, PPFIBP1, PPM1J, PPP1R12B, PPP1R12C, PPP1R13B, PPP1R16A, PPP1R26, PPP1R37,
PPP2R5B, PPP4R4, PRADC1, PRAP1, PRKAR2B, PRKCA, PRODH, PRPF40B, PRR36, PRRT1, PRRT2, PRRT3, PSRC1, PTCH1, PTDSS2, PTTG1, PWWP3A, RAB11FIP5, RAB20, RAB24, RAB30, RAB3A, RAB40B, RAD9A, RALGAPA2,
RALGPS1, RAP1A, RAPGEFL1, RAPH1, RASD2, RASSF4, RASSF7, RBFOX2, RCN3, RCOR2, REPS2, REXO5, RFX2, RGS9BP, RHOBTB2, RHOC, RHOU, RIMS3, RMDN3, RND2, RNF152, RNF183, RNF215, RNFT2, ROGDI,
RPS6KA2, RPS6KA5, RRAS, RRBP1, RTN2, RTN3, RTN4RL1, RUSC1, S100PBP, SAMD1, SAMD13, SANBR, SAP30, SAPCD1, SAPCD2, SBF2, SCARB1, SCD, SCLY, SCML2, SCRG1, SDK1, SEC24D, SEMA6C, SEPTIN12,
SEPTIN3, SEPTIN4, SERAC1, SERPINA10, SERTAD3, SESN2, SEZ6L2, SH2B2, SHB, SIPA1L2, SIRT3, SIRT4, SLC10A5, SLC15A2, SLC16A1, SLC16A11, SLC25A10, SLC25A23, SLC25A25, SLC25A29, SLC25A41, SLC26A6, SLC27A1, SLC29A1, SLC2A4,
SLC2A8, SLC31A1, SLC35A2, SLC35D4, SLC37A4, SLC41A2, SLC4A11, SLC4A8, SLC66A2, SLC6A4, SLC6A8, SLC8A2, SLC9A5, SLX1B, SLX4, SMAD6, SMARCD3, SMIM10L2B, SMLR1, SMTN, SNAI3, SNN, SORBS1, SOX12, SOX4,
SPAG4, SPATA2L, SPATA9, SPATS2, SPHK1, SPRED1, SPTB, SPTBN4, SRCIN1, SREBF1, SRGAP2, SRGAP2B, SS18L1, STARD9, STK40, STMN1, STPG1, STRIP2, STX1A, STX3, STX6, STXBP1, SV2A, SWAP70, SYNGR2,
SYNGR3, SYNJ1, SYT12, SYTL2, TAF6, TAS1R3, TBC1D10B, TBC1D16, TBC1D2, TBC1D20, TBC1D24, TCAF2, TCF7L2, TDRKH, TEAD1, TEAD3, TENT5C, TEX2, TFEB, TGFBR1, TIGD3, TIGD4, TIMP2, TIPE1, TLE1,
TLE2, TLE6, TLN2, TM7SF2, TMC3, TMC4, TMCC2, TMCC3, TMEM120B, TMEM132A, TMEM169, TMEM170B, TMEM201, TMEM25, TMEM38A, TMEM52, TNF, TNFRSF12A, TOP2A, TOR1AIP2, TPPP, TPRN, TPST2, TPX2, TRAF4,
TRAM2, TRDMT1, TRIM3, TRIM36, TRIM7, TRIP10, TRNP1, TRPM5, TRPV6, TSEN54, TSHZ3, TSPAN15, TSPAN31, TSPAN4, TSPAN7, TSPAN9, TTC21A, TTC7A, TTL, TTLL10, TUBG1, TUFT1, TULP4, TXNDC16, UBE2H,
UBE2L5, UBL4A, UBTD1, UCN, ULBP3, UNC119, UNC13B, USP30, USP49, USP54, USP6NL, VAT1, VAV2, VDR, VPS37D, VSIG2, VWA5B2, WASF1, WDR31, WDR47, WDR7, WDR90, WFS1, WHRN, WIPI1,
WNK2, WNK3, WNT11, YAP1, YBX2, YJEFN3, ZBED4, ZCCHC24, ZDHHC3, ZDHHC9, ZFTA, ZHX3, ZMIZ2, ZNF197, ZNF250, ZNF280B, ZNF280C, ZNF324, ZNF34, ZNF439, ZNF467, ZNF491, ZNF503, ZNF516, ZNF555,
ZNF768, ZNF775, ZNF778, ZNF789, ZNF850, ZNF878, ZNRD2, ZSCAN2, ZSCAN22

Down-regulated or lower (1213):
ABCC4, ABCC5, ABHD14A, ABLIM1, ABR, ACOT1, ACOT2, ACSL5, ACSL6, ACSS1, ACTN1, ACTR3C, ADAMTSL2, ADCK1, ADCY7, ADI1, ADORA2A, ADPRH, AEBP1, AEN, AFG1L, AGMAT, AGO4, AK5, AKAP13,
AKAP8, AKR1C8, AKT1S1, ALDH16A1, ALDH5A1, ALG13, ALG8, ALKBH4, ALKBH6, ALKBH8, ALOX5AP, AMPD3, ANAPC13, ANGEL2, ANK1, ANK3, ANKRD18A, ANKRD44, ANOS1, ANXA4, AP1G2, AP5S1, APBA2, APBB1IP, APOBEC3C,
APOBEC3G, APOBR, APOL3, APOL6, AQP3, ARAF, ARAP1, ARB2A, ARFGAP2, ARFGEF1, ARHGAP15, ARHGAP25, ARHGAP27, ARHGAP30, ARHGAP45, ARHGAP9, ARHGDIB, ARHGEF1, ARHGEF11, ARHGEF18, ARHGEF19, ARHGEF2, ARHGEF3, ARHGEF35, ARHGEF5,
ARHGEF6, ARID1B, ARID5A, ARMC5, ARMC6, ARMCX1, ARMCX4, ARMH2, ASB1, ASB2, ASH2L, ASPSCR1, ATF5, ATG13, ATG7, ATM, ATP10A, ATXN10, ATXN7, ATXN7L1, AURKAIP1, AVEN, B3GALT2, B3GALT4, B3GALT6,
B3GLCT, B9D2, BACH2, BAX, BAZ2B, BBS4, BCL7B, BGLAP, BICRAL, BID, BIN1, BIN2, BLM, BMP1, BORCS7, BPTF, BRD1, BRD9, BRPF3, BSN, BTBD6, BTN3A3, C11orf65, C11orf68, C12orf43,
C16orf54, C1orf162, C1orf54, C1QTNF6, C22orf23, C22orf42, C2CD2, C2CD5, C2orf42, C5orf63, CAB39L, CACNA2D4, CAMK1D, CAMK2D, CAMK4, CAPN1, CAPN2, CARD11, CARD6, CARD8, CARMIL2, CASD1, CASP1, CASP4, CASS4,
CC2D1B, CCDC102A, CCDC136, CCDC141, CCDC146, CCDC88B, CCL28, CCM2, CCNDBP1, CCNI2, CCR6, CD247, CD27, CD28, CD300A, CD37, CD3D, CD3E, CD4, CD40LG, CD44, CD52, CD6, CD79B, CD84,
CD96, CDC25B, CDC42SE1, CDC45, CDH23, CDH26, CDIN1, CDK13, CDK3, CDK5RAP2, CDKAL1, CEACAM4, CELF2, CELF6, CENPV, CERKL, CERS2, CES2, CFLAR, CFP, CHCHD5, CHD3, CHIC1, CHMP6, CHST10,
CHST14, CIDEB, CIZ1, CKAP4, CLEC1B, CLEC2D, CLIP1, CLIP4, CLK4, CLMB, CLN3, CLN5, CLPB, CNPY3, COA4, COG7, COMMD10, COMMD4, COMT, COPG1, COQ7, CORO1A, CORO1B, COXFA4L2, CPLANE1,
CPO, CPQ, CPSF7, CR1, CRACR2A, CRB3, CRTAP, CSF2RB, CSGALNACT1, CST7, CTBP1, CTCF, CTDSP2, CTPS2, CTRL, CTSO, CTSS, CTSW, CTTN, CUL1, CUL7, CXCR4, CXCR5, CYB561D2, CYB5D2,
CYP4V2, CYSLTR1, CYTH1, CYTH4, DAZAP1, DAZAP2, DBNDD2, DCTD, DDB2, DDX19B, DDX27, DDX39B, DDX5, DDX54, DDX56, DDX60, DEAF1, DEF6, DEFB109B, DELE1, DENND1C, DENND2D, DERA, DERL1, DGKA,
DGLUCY, DHFR, DHRS12, DHRS3, DHRS4, DHRS7, DHRSX, DHX35, DHX37, DHX38, DIDO1, DIP2C, DIS3L, DIS3L2, DMAP1, DMPK, DMWD, DNAH1, DNAJA4, DNAJB12, DNASE1L1, DNLZ, DOCK10, DOCK2, DOCK8,
DPEP2, DPEP3, DPH2, DPP3, DRC2, DRG2, DROSHA, DTWD2, DTX3L, DUS3L, DUSP11, DUT, DYRK1A, ECHDC2, ECI1, ECPAS, ECRG4, ECSIT, EDEM1, EDN3, EIF1, EIF4EBP3, EIF4G2, ELF2, ELOF1,
ELP6, EMB, EMG1, EMP3, ENTHD1, EOGT, EPC1, EPC2, EPHX2, ERMAP, ESR1, ESYT1, EVI2B, EVL, EXOC4, EXOSC10, FA2H, FAIM, FAM169A, FAM171A1, FAM174B, FAM217B, FAM236C, FANCD2, FANCM,
FARS2, FASN, FBLN7, FBP1, FBXL17, FBXO4, FBXW4, FCMR, FCRL3, FERMT3, FEZ2, FGD3, FHIT, FIS1, FIZ1, FKBP11, FKRP, FKTN, FLOT2, FLT3LG, FMNL1, FMO4, FNDC3A, FOSB, FOXP3,
FSAF1, FTCDNL1, FUCA2, FUT4, FYB1, GABPB2, GALC, GATAD1, GATB, GBE1, GBP4, GCNT4, GDAP1, GEMIN4, GEN1, GHDC, GIMAP1-GIMAP5, GIMAP2, GIMAP6, GIMAP7, GIMAP8, GIPC3, GLYCTK, GMEB2, GMIP,
GNAL, GOLGA8M, GPA33, GPATCH4, GPR171, GPR18, GPR183, GPSM3, GPX7, GRAP, GRAP2, GRAPL, GRK2, GSAP, GTF2IRD2B, GTF3A, GTF3C2, GTF3C6, GTPBP6, GYG1, GZMM, H6PD, HACD4, HAUS7, HAVCR1,
HCFC1, HCLS1, HCST, HDAC7, HENMT1, HERC3, HERC6, HEXA, HEXIM2, HGSNAT, HKDC1, HLCS, HMCN1, HMGN2, HNRNPL, HNRNPUL1, HORMAD2, HPS1, HPSE, HSF5, HSH2D, HUS1, HYI, HYLS1, ICAM3,
IFI35, IFITM1, IFITM2, IKZF1, IKZF3, IL12RB1, IL16, IL21R, IL23A, IL24, IL27RA, IL6R, ING5, INO80, INPP5D, INTS15, INTS3, INTS7, IPO8, IRAK1, IRF9, ISG20, ITFG2, ITGA4, ITGA5,
ITGAL, ITGB2, ITGB7, ITK, ITPA, ITPKB, ITSN2, IVD, JADE1, JADE2, JAK3, JAML, JRK, KALRN, KAT5, KAT6B, KAT7, KATNAL2, KBTBD2, KCNA3, KDELR3, KDF1, KDM2A, KDM2B, KDM8,
KEAP1, KICS2, KIF15, KL, KLF2, KLF3, KLF6, KLHDC7B, KLHL27, KLHL3, KLHL34, KLHL42, KRT2, L3MBTL2, LAIR1, LANCL1, LANCL2, LARP7, LARS2, LAX1, LCK, LCP2, LDLRAD4, LDLRAP1, LEF1,
LGALS13, LGALS3BP, LGALS9, LIMD2, LIMK2, LIMS2, LIPN, LIPT1, LIPT2, LITAF, LMO7, LOXHD1, LPAR2, LPAR5, LRP10, LRP12, LRRC41, LRRC61, LRRC8A, LRRN3, LRTOMT, LSP1, LTB, LXN, LYSMD1,
LZTS2, MAF1, MAML2, MAN2A2, MAN2B2, MANEAL, MAP2K7, MAP4K1, MAPK13, MARCHF10, MARVELD1, MAU2, MAZ, MBNL3, MCCC2, MCM3AP, MCM5, MCPH1, MCRS1, MDM2, MED18, MED24, MEGF6, MEI1, MEPCE,
METAP1D, METTL16, METTL4, MFNG, MFSD6, MGMT, MICALL1, MID2, MINAR1, MIX23, MLH1, MLH3, MLKL, MLST8, MMP24OS, MOB3C, MOGAT3, MON1B, MPDU1, MPPE1, MROH8, MRPL38, MRPL41, MRPL48, MRPL54,
MRTO4, MSANTD3, MSL3, MSL3B, MSRA, MTBP, MTHFD1L, MTHFD2L, MTHFSD, MTIF2, MTMR1, MTSS1, MTX1, MTX3, MX1, MX2, MYBBP1A, MYC, MYLK4, MYO15B, MYO7B, MYRIP, MZF1, NAALADL1, NAGPA,
NAIF1, NCF4, NCKAP1L, NCOA2, NCOA7, NCOR2, NCSTN, NDST1, NDUFAF6, NDUFB2, NEDD9, NEK8, NEMP2, NFYC, NHEJ1, NHLRC1, NINJ2, NIPAL2, NLRC3, NLRP1, NLRX1, NMI, NMRAL1, NOD1, NOG,
NOL12, NOL6, NQO1, NR1D2, NR1H2, NR1H3, NR1I2, NRDE2, NRROS, NSD1, NSMAF, NSMCE1, NSUN4, NT5C, NT5C1B-RDH14, NUBP2, NUDT15, NUF2, NUMA1, NUPR2, OAS2, OCIAD2, OGFOD3, OPA3, OR2A1,
OXNAD1, P2RX4, P4HTM, PAFAH2, PAN3, PAQR7, PARD3B, PARM1, PARP10, PARP14, PARP15, PARP3, PARP4, PARPBP, PARVG, PATZ1, PCBD1, PCCB, PCDH12, PCDHGA5, PCED1A, PCED1B, PCGF1, PCIF1, PCK2,
PDE6B, PDIA5, PDSS2, PDZD11, PEMT, PER2, PER3, PES1, PEX2, PFDN1, PGAP3, PGBD2, PGBD4, PGGHG, PGLS, PHACTR2, PHF11, PHF19, PHF2, PHF8, PHLDA3, PI4KB, PICK1, PIGB, PIGG,
PIGO, PIGW, PIK3CA, PIK3CG, PIK3IP1, PIPOX, PITPNC1, PITPNM2, PIWIL4, PLA2G6, PLAC8, PLAGL1, PLCB2, PLD6, PLEKHA3, PLEKHB1, PLEKHM2, PLK3, PLK4, PLOD3, PLPP5, PLSCR3, PMF1-BGLAP, PNKD, PNMA6A,
POGK, POGLUT3, POLDIP3, POLE4, POLL, POLR3D, PON2, POU6F1, PPIE, PPP2R1A, PPP3CC, PPP4R3A, PRAG1, PRDM10, PRDM11, PRKAB1, PRKACB, PRKAR1B, PRKCA, PRKCH, PROC, PRORP, PRR22, PRR33, PRSS51,
PRSS58, PSD4, PSMA8, PSMB10, PSPC1, PSTPIP1, PTBP1, PTPN18, PTPN6, PTPN7, PTPRC, PTPRCAP, PTPRN2, PTPRU, PTRHD1, PVRIG, PYCARD, PYHIN1, PYM1, QRSL1, QTRT1, QTRT2, RAB43, RABEP2, RABGGTA,
RABIF, RABL3, RAD51D, RASA3, RASAL3, RASGRF2, RASGRP2, RASSF3, RBM19, RBM22, RBM23, RBM3, RBM34, RBM43, RBM5, RCAN1, RCAN3, RCC1L, RCCD1, RCN1, RCSD1, RENBP, REPIN1, RESF1, RFT1,
RGCC, RGPD1, RGS14, RGS3, RGS5, RHOH, RIGI, RIMBP3, RIN3, RINL, RIPK1, RIPK3, RIPOR2, RMDN2, RNASE3, RNASEL, RNF125, RNF135, RNF175, RNF43, RNLS, RPAP1, RPP25L, RPRD1B, RPRD2,
RPTOR, RPUSD4, RRP9, RTKN2, RTL6, RTP4, RXRB, RYR3, S100A1, S100A11, S100A13, S100A4, S100A6, S1PR1, S1PR4, SAFB2, SAMHD1, SAMM50, SASH3, SATB1, SBNO2, SCAF8, SCARB2, SCCPDH, SCML4,
SCRN2, SDR39U1, SDR42E1, SEC61A1, SELENOH, SELENOP, SELL, SELPLG, SEMA6A, SENP6, SEPSECS, SEPTIN1, SERPINB1, SERPINH1, SETD4, SETDB1, SF3A1, SFSWAP, SFTPD, SGF29, SH3RF3, SH3TC1, SHC1, SHISAL2A, SHLD1,
SIDT1, SIGIRR, SIGLEC9, SIRPG, SLA2, SLAMF1, SLC12A6, SLC16A6, SLC16A7, SLC22A15, SLC22A5, SLC25A13, SLC25A15, SLC25A26, SLC25A43, SLC25A45, SLC26A11, SLC27A3, SLC29A3, SLC35C1, SLC35D1, SLC35D2, SLC35H1, SLC36A4, SLC37A1,
SLC38A1, SLC38A5, SLC39A11, SLC39A13, SLC3A2, SLC5A10, SLC5A6, SLC6A16, SLC6A6, SLC6A9, SLC7A6, SLC8B1, SLC9B2, SLFN12L, SLFN14, SLTM, SMAGP, SMARCAL1, SMARCB1, SMC1A, SMCR8, SMG5, SMIM15, SMYD2, SMYD5,
SNRNP35, SNTB1, SNX33, SNX8, SNX9, SORBS3, SORCS3, SORL1, SOX30, SPAG7, SPATA13, SPATA20, SPIN3, SPNS1, SPNS3, SPOCK2, SPON2, SPOP, SQOR, SRC, SREK1, SRSF6, SRSF8, ST20-MTHFS, ST3GAL1,
ST6GAL1, STAG2, STAM2, STAMBPL1, STAT5A, STAT6, STING1, STK10, STK11IP, STK38, STRN4, SULT1B1, SUMO2, SUN2, SUPT3H, SUSD1, SUV39H1, SVIL, SYNE1, SYNE2, SYNE3, SYS1, SYTL3, TACC3, TADA2B,
TADA3, TAF1, TAFA1, TAGAP, TANGO6, TAPBPL, TARP, TBC1D10C, TBC1D5, TBC1D9B, TBXAS1, TCF25, TCF7, TCP11L2, TEN1, TENM1, TESPA1, TET1, TGFBR2, TGFBRAP1, TGIF1, TGM1, THOC6, THUMPD2, TIAM1,
TIGIT, TIMD4, TIMP1, TIPE2, TIRAP, TLE5, TLK1, TLNRD1, TLR1, TLR2, TM9SF4, TMBIM4, TMC6, TMC8, TMCO4, TMED1, TMEM117, TMEM132E, TMEM154, TMEM164, TMEM18, TMEM185B, TMEM204, TMEM216, TMEM222,
TMEM229B, TMEM268, TMEM272, TMEM35B, TMEM62, TMEM63A, TMEM80, TMEM87A, TMEM94, TMSB4Y, TNFRSF10D, TNFRSF13C, TNFRSF14, TNFRSF25, TNFSF12, TNFSF13B, TNFSF4, TNFSF8, TNIP2, TNRC18, TOE1, TP53, TPCN2, TPM2, TRABD2A,
TRAF1, TRAF3IP2, TRAF3IP3, TRAF5, TRAT1, TREML2, TRIM14, TRIM22, TRIM44, TRIM56, TRIM8, TRIP13, TRMO, TRMT11, TRMT2B, TRMT61A, TRMU, TRPV2, TSPYL6, TTC16, TTC22, TTC24, TTC27, TTC31, TTK,
TUBGCP3, TXK, TXNDC15, TXNRD2, TYW3, U2AF2, UBA7, UBASH3A, UBE2Z, UBTF, UBXN8, UFC1, ULK3, UMODL1, UNC13D, UNC5CL, UNK, UQCC1, URGCP, URM1, USF2, USP13, USP21, USP5, USP51,
UTP20, UTP25, UTS2, UTY, VILL, VNN2, VPS13B, VPS35L, VPS51, VPS52, VRK2, VSIG1, WAS, WDR13, WDR45, WDR81, WIPF1, WWOX, XKR8, XYLT1, YARS2, YDJC, YJU2, ZAP70, ZBED1,
ZBED11, ZBED5, ZBTB1, ZBTB2, ZBTB3, ZBTB38, ZC3H12D, ZC3H7B, ZC3HC1, ZCWPW1, ZDHHC21, ZDHHC4, ZFAT, ZFP37, ZFP64, ZFX, ZFY, ZHX2, ZKSCAN7, ZMYND11, ZMYND8, ZNF101, ZNF157, ZNF185, ZNF195,
ZNF202, ZNF236, ZNF276, ZNF280D, ZNF282, ZNF33A, ZNF33B, ZNF362, ZNF383, ZNF395, ZNF41, ZNF414, ZNF428, ZNF432, ZNF469, ZNF512B, ZNF518A, ZNF528, ZNF532, ZNF582, ZNF619, ZNF621, ZNF630, ZNF641, ZNF653,
ZNF655, ZNF688, ZNF689, ZNF708, ZNF747, ZNF783, ZNF787, ZNF831, ZSCAN29, ZSCAN5A, ZSWIM3, ZWINT, ZXDB
